# CPC014 PHH 24H-BRD-A80574334-10.0

Organism: Homo sapiens
Source: Enrichr library LINCS L1000 Chem Pert
Set type: genes differentially expressed after treatment with a drug or compound
Resource: https://clue.io/

Up-regulated or higher (52):
PNKP, NR0B1, LOX, ZPBP, DNMBP, KNOP1, ATP2B4, PEBP1, ZNRF4, ARID1A, MAPKBP1, HUS1, ZP2, ITFG2, ZRSR2, PYGO1, GNAI3, POLR1HASP, NOL7, KBTBD11, SUV39H1, PTPN21, OTOF, ANAPC5, ZNF84,
CYP3A7, ITIH4, CEP97, POU3F2, BTN2A2, HIC2, PPIL2, DPF2, UCP3, ZNHIT1, APOA1, ZNF93, DLD, CD80, SHC1, ATP6V0E1, ITIH3, NRXN2, ULK2, ZNF839, TCF20, JAK3, EPHA3, HAX1, PUF60,
TLK1, BFSP2

Down-regulated or lower (95):
ABCG4, ABHD2, ADARB1, ADCY9, AGPAT1, ALDH9A1, ANXA11, APMAP, APOC4, APOE, ASB4, ASCL1, ASGR2, ASRGL1, ATP2A3, ATP9A, BMAL1, BTD, C6orf47, CASP2, CCDC15, CCHCR1, CD163, CDC14B, CDC27,
CERS4, CETN3, CGREF1, CHN2, CIAO3, CILP, CLSTN1, CNNM3, COASY, COLGALT2, COQ8A, DDX19A, DEGS1, DHRS2, DHX8, DNAH17, DNM1, DPM2, EMC7, EMX1, EVL, FEN1, FGF14, FGFR2, FKSG49,
GABRA4, GAL3ST1, GDNF, GJA4, GNG5, GP2, GRB7, GTPBP3, HAO1, HIKESHI, HLA-DRA, HOXB8, HS2ST1, IFNA2, ITGB4, JADE2, KLHDC8A, KRT31, LAIR1, LINC01565, MRPS16, MTCL1, NRG1, NUP133, PAK6,
PHKB, PIN1, POLD4, PRKAR1B, PTPN22, RAB11B, RAI14, SCP2, SMARCA4, STAT5B, SYNGR3, TICAM1, TMEM230, TMEM231, TPD52L2, VPS28, YIPF1, YKT6, ZDHHC6, ZNF232
